# Dysregulation Rna Splicing Tauopathies GSE109226 2

Organism: Mus musculus
Source: Enrichr library RNAseq Automatic GEO Signatures Mouse
Set type: genes differentially expressed between conditions of a GEO RNA-seq study

Up-regulated or higher (250):
1700048O20Rik, 2310030G06Rik, A330017A19Rik, Abca17, Abca2, Abcb8, Abl1, AC149090.1, Adam32, Adamts4, Adgrg6, Adra2a, Ajm1, Amdhd2, Ap4b1, Arhgef10, Arhgef28, Armc2, Atp1a3, Atp6v0c, Atraid, B3galt6, Bbs10, Bche, Bicra,
C1qb, Cacna1e, Caly, Camkv, Cant1, Carhsp1, Caskin1, Cbr4, Cc2d1b, Ccdc97, Cdh13, Cdk18, Cers1, Chid1, Chmp1a, Chpf2, Cldn11, Cldn34c1, Clmn, Cnih2, Cog1, Copz2, Coq8a, Cpne1, Cracd,
Crocc, Cspg4, Cul9, Cyp2j12, D630044L22Rik, Dbndd2, Ddx49, Decr2, Dgat2, Dhcr7, Dnah6, Drc1, Efcc1, Efhd1, Eif2s3x, Entpd4, Entpd4b, Erich3, Fa2h, Fads6, Fahd2a, Fbn1, Fbxl4, Fbxo16, Fbxo32,
Fbxw15, Flad1, FUT10, Fxyd6, Gaa, Gdpgp1, Get4, Gjc2, Gjc3, Glra2, Gm16867, Gm21748, GM21860, GM26602, Gm26992, Gm27029, Gm4202, Gm45234, Gm5148, Grn, Gstm1, H2bc11, H4c17, H4c3, H4c6,
Hapln2, Hemk2, Hmga1, Hmgn2, Hpcal1, Hps1, Htr1a, Icam5, Ido1, Ift70b, Il33, Josd2, Jph4, Kcnk2, Kdm6a, Kif13a, Klhl38, Kpna2, Krt12, Krt20, L1cam, Lhfpl4, Lpo, Lrrc24, Lrrc3,
Lrrc61, Magi1, Mamstr, Man2b1, Map1s, Mcat, Mid1, Mindy4b-ps, Mog, Morn4, Mrpl27, Mrpl55, Mt1, Mt2, Mag, Myrf, Naglu, Ndrg1, Nipal3, Nkain1, Nkx6-2, Nlrx1, Notum, Npbwr1, Cnp,
Nprl3, Nudt18, Nxpe4, Ogg1, Olig1, Pacs2, Pcdhga7, Pde4b, Pdgfra, Pdgfrb, Pdlim2, Pex6, Pfn4, Pgk1-rs7, Phb1, Pigo, Pigs, Pigw, Pisd-ps1, Plekhh1, Pllp, Plp1, Plxnb3, Pnpla7, Pop4,
Prl, Prrc1, Prrc2b, Ptpre, Pttg1, Pwwp3a, Rab42, Ramp1, Rgp1, Rin1, Ring1, Rogdi, RP23-253I14.4, Rps18, Rps2, Rps3a1, Rps7, Rsph4a, Rtl6, Rtn4ip1, Selenbp1, Sema6b, Sla, Sap130, Shisa7,
Slc22a15, Slc22a17, Slc33a2, Slc35f1, Slc39a11, Slc5a5, Slc60a2b, Slc7a4, Slc9a1, Smim10l2a, Smim20, Spag6l, St3gal1, Stim1, Szt2, Tcta, Tek, Tenm1, Tenm4, Thtpa, Tle4, Tmem125, Tmem179, Tmem18, Tmem260,
Tmem63a, Tmem98, Tmsb15b1, Tmsb15b2, Tnfaip8l3, Tnfrsf13b, Tppp3, Trf, Trim45, Trpv3, Tsc2, Ttyh2, Ubqln2, Ucp3, Unc5b, Usp2, Usp35, Zc3h6, Zfp125, Zfp395, Zfp422-ps, Zfp46, Zfp688, Zfp810, Zfp941

Down-regulated or lower (250):
Acin1, Adamts1, Adgrl4, Ahsa2, Ap3s1, Arf6, Arhgap5, Arid5a, Arl4d, Arl5b, Aspn, B230217C12Rik, Banp, Bbs5, Bcl6, Bcor, Bdnf, Bdp1, Bms1, Btnl10, Caap1, Cacybp, Carnmt1, Ccdc117, Ccl17,
Ccnf, Cdkn1a, Chordc1, Col4a1, Coq10b, Cpsf6, Creb1, Creld2, Cstf2, Cthrc1, Cyb5r4, Dcun1d5, Ddx3y, Ddx50, Dennd5b, Derl2, Diaph3, Dio2, Dnaja1, Dnajb1, Dnajb11, Dnajb4, Dnajb5, Dnajb9, Dnajc1,
Dnajc3, Dnttip2, Dr1, Dusp14, Dusp4, Dusp5, Egr2, Eif1b, Eif2s3y, Elovl4, Elovl6, Eml4, Eri1, Erp44, Errfi1, Esco1, Fam133b, Fastkd5, Fmr1, Fos, Fosb, Fosl2, Fst, Fyttd1, Fzd1,
Galnt7, Gem, Gjc1, Gla, Glo1, Glo1-ps, Cycs, Gm10182, Gm10705, GM11518, Gm12663, Gm15425, Gm15807, Gm2830, Gm5898, Gm7666, Gm8494, Gm9531, GM9747, Gm9887, Gm9938, Gm9964, Golph3, Gpbp1, Gtpbp4,
Gsr, H1f5, H2af-ps2, H4c1, H4c18, H4c9, Hapln1, Hdac1-ps, Heca, Hectd2, Hmgn2-ps, Hnrnpf, Homer1, Hspa1a, Hspa1b, Hspa5, Hspb1, Hycc2, Ifrd1, Igsf9b, Ints8, Ipmk, Irs2, Jmjd6, Kcnab3,
Kdm5d, Kdm7a, Khdc4, Kitl, Klf4, Kpna2rt, Lin54, Lipg, Llph-ps2, Lrrc75a, Lum, Maff, Manf, Mark3, Mcl1, Mdm2, Med7, Mex3c, Mier3, Mob4, Mphosph10, Mpp3, Nab2, Nat8f5, Nck1,
Nedd9, Nes, Nostrin, Nr4a3, Numb, Nup153, Nup50l, Orc4, P4ha1, Pcsk1, Pdia3, Pdia4, Pdia6, Pdik1l, Per2, Pfkfb3, Pigf, Phf20l1, Phospho2, Polr2k, Ppihl, Ppp1r3c, Ppp2r1b, Ppp4r3a, Prkg2,
Prpf39, Ptar1, Ptgs2, Ptpn12, Pyurf, Rab39a, Rala, Rap1b, Rasl11a, Rbm12b2, Rbm41, Relb, Rhbdf1, Rnf19a, Rnf217, Rps18-ps5, Rps18-ps6, Rps3a2, Rps3a3, Rps7-ps3, Samtor, Sap30, Sdf2l1, Senp6, Sertad1,
Shc4, Sik1, Sik2, Slc10a2, Slc18a2, Slc20a1, Slc25a36, Slc2a1, Slco1c1, Smarca5, Smc6, Snap29, Socs4, Spred1, Spty2d1, Srp54a, Srsf10, Srsf7, Ssb, Stard8, Syncrip, Taf5, Taf7, Tcim, Tiparp,
Tmem52b, Tmtc3, Traf5, Trim16, Uba6, Ubxn4, Usp16, Usp53, Utp18, Uty, Vps54, Vwa1, Xbp1, Ythdf3, Zbtb1, Zbtb11, Zbtb35, Zfp160, Zfp410, Zfp420, Zfp52, Zfp711, Zfp946, Zfp948, Zswim4

Study: GSE109226
